# CDC7 knockdown 96h MCF7

Organism: Homo sapiens
Source: Enrichr library L1000 Kinase and GPCR Perturbations
Set type: genes differentially expressed after knockdown, knockout, mutation or overexpression of the named gene
Resource: https://clue.io/

Up-regulated or higher (300):
ACSM1, ACTR6, ADAM23, ADAM7, ADRA2B, AGRP, AJAP1, ALPG, ANGPTL8, APBA3, ARMH3, ATF7IP, ATG10, ATG13, ATG5, ATP11A, ATP2B3, ATP5F1B, ATPAF2, AVP, AVPR1B, AZGP1P1, BAZ2A, BBIP1, BLTP1,
BRAP, BRD4, BTN1A1, C5AR2, CA5BP1, CCDC87, CDK3, CELF1, CEP43, CHRND, CHRNE, CIAO1, CLEC16A, CLIC4, COL4A3, COX6C, CRISP1, CRLF2, CRYGC, CSHL1, CTCF, CYP2U1, CYSLTR2, DEFB126, DEXI,
DIPK2B, DNAH17, DNAJA4, DOCK6, DRICH1, EDA, EDDM3A, EDDM3B, EFR3B, EIF1B, ENTPD4, ENTREP2, EPM2A, EPS15L1, ESS2, ETV3, EVA1B, FAM106A, FBXW10B, FBXW4P1, FETUB, FGF21, FGF4, FGF8, FN3K,
FOXD2, FOXL1, FRAT1, FSTL4, FTL, FUT5, GABRA3, GABRQ, GAS8-AS1, GDF11, GGA3, GH1, GH2, GHRHR, GIT2, GJA9, GNRHR, GOLIM4, GOSR2, GPR32, GPR4, GPR45, GPR50, GPR75, GPX5,
GRIA4, GRIP1, GTPBP1, GUCY2D, H2AC15, H2AP, H2BC15, H2BC17, H3C8, H4C7, HAPLN2, HCN4, HEXA-AS1, HOXA6, HR44, HRC, HRH2, HTR1A, HTR1B, HUWE1, IL23A, INPP5K, INSRR, ITGB1BP2, JMJD6,
KAT8, KATNIP, KCNC2, KCNC3, KCNH1, KEL, KIAA1654, KIR2DL3, KIR2DL4, KIR2DS4, KIR3DS1, KIRREL1, KLHL35, KMT2D, KPNA1, KPNA5, KRT35, KRT84, KXD1, LGALS14, LILRA1, LIMD1, LIMS3, LINC00652, LOC100134713,
LOC729799, LPAL2, LRFN3, LRIG2, MAGEC2, MAP3K3, MAU2, MC3R, MCF2, MECP2, MFAP3L, MIP, MSH4, MTMR8, MYO7B, NCKIPSD, NCLN, NDE1, NDUFAF5, NEU2, NKIRAS2, NOVA1, NPPC, NPVF, NPY4R,
NR2C1, NRAP, NRG2, OPN1SW, OR2F1, OSBP2, PAPOLG, PAX2, PAX4, PCDHB1, PDX1, PKDREJ, PMCH, POPDC2, PPFIBP2, PPP4R4, PRDM9, PRKAR2A, PRKD1, PRKG1, PSG11, PSPN, PTPN9, PURG, PVR,
PVT1, QKI, QPCTL, RABL3, RAD51B, RARB, RBM12B-AS1, RBMXL2, RBPJL, RHOC, RIC8B, RNF123, RNF216, RNF40, RPL7, RPN1, RPS16, RPS2P45, RPS3A, RPS7, RSPH14, SCAF8, SCAND2P, SCN10A, SCN7A,
SCNN1D, SEC14L1, SEC14L3, SEC14L4, SEMA7A, SIRT3, SLC25A30, SLC38A7, SLC66A3, SLC8A1, SMAD5-AS1, SMAD6, SMG6, SNAPC5, SNX3, SP2, SPAG11B, SPHK2, SPRED2, ST3GAL2, STRN4, SUPT7L, SYT12, TAAR5, TARDBP,
TBC1D17, TCP10L, TEX28, THPO, TIMM22, TJAP1, TLL2, TMEM74B, TMEM94, TNFRSF10D, TNNI3K, TNR, TP73, TRDMT1, TRHR, TRIM3, TRPC2, TUBA1B, TUBG2, UBFD1, UCP1, UGP2, ULK4, URB1, USP46,
VENTX, WIZ, WNT1, WNT3, WNT6, WRNIP1, WT1-AS, YJU2B, YTHDC1, YWHAH-AS1, YY2, ZFAND3, ZFAND6, ZFR, ZFYVE9, ZIM2, ZMYM1, ZNF143, ZNF154, ZNF221, ZNF268, ZNF304, ZNF550, ZNF614, ZSWIM1

Down-regulated or lower (300):
RIPPLY3, UNC93A, PTPRO, SUZ12P1, ARHGEF16, SLC28A2, OR7E87P, ADCY10, LILRB5, ZNF484, SLC67A2, PRO2012, BARX2, PICK1, FRMD4B, DRD3, YY1, SLC6A6, ZNF835, RASAL2, MC2R, PIWIL1, CATR1, ROM1, NR2E3,
RPL3, CDH20, NOS1, STYK1, ABI2, RAVER2, AMELY, ZBTB33, CDY1, ONECUT1, GRK2, OR1E1, DKFZP434A062, TEX12, OR12D2, TUBB7P, SPO11, SCTR, ASB4, HLA-DOA, ZIC3, SIRT6, SLC18A1, DIAPH1, GSTT4,
GNL2, USH2A, MCM3AP-AS1, ADAM18, MTSS2, ZNF286A, GRIK5, VCPIP1, ARFRP1, PCDHGB6, ANKRD36BP2, ATP1B4, PRY, SYT13, CD226, EYA3, KNL1, TTTY2, ALKBH4, FGF6, PCDHA9, FAM182B, ALG12, IFNA2, FAM182A,
PSD, PDS5A, OR3A2, PCDHB12, ZNF780B, PCDHB17P, PTTG2, SLC50A1, HPCAL4, CPLX2, OR5I1, DPY19L2P2, DIAPH2-AS1, AKIRIN2-AS1, CFAP410, TRPV5, MEF2D, ZKSCAN3, TTC22, CETN1, WDR4, KLHL18, TRIM15, PRKACG, AHCYL1,
CD5, ZNF613, GNPDA1, RINT1, ZZZ3, KIAA0408, IL17A, IFNA10, CD209, IFNA14, DOC2B, MGAT3, FBXO4, KCNJ5, FMO6P, LINC01558, PTPN22, MAGEB3, CFAP68, USP49, CLCA3P, CYP3A43, ZNF355P, LOC100294145, UTP3,
RNF39, ACOT11, COLQ, S100A13, FABP2, TTLL3, KRTAP4-7, GDAP1L1, FAM224A, AKAP5, DSTNP2, GARNL3, GIPR, KIF24, BTC, SH2D3A, ST8SIA3, PRKAA2, OR7C1, KRT83, CNGB3, ADAMTS7, LINC00837, PREX2, ZNF234,
KCNH6, NPY2R, ADAM5, DGCR5, GNAS, NHERF4, ZKSCAN5, KLF8, GCC1, CHD5, RAD21L1, IFNA16, ZNF157, DDR1-DT, LOC100127886, GLRA3, RRP1, APBB2, LCOR, SPACA1, GP6, SSBP1, VHL, PAX3, IL3,
PPARA, OPRM1, TAS2R7, PHLDB1, DPY19L1P1, ZNF214, TRMT44, PTGES2, LOC100505960, SGSM3, AFF3, STX17, PCDH11Y, DENND6B, FEV, ADAM30, RPL24, RPL11, KRT37, ACOXL, SNTB2, TREH, ACTL7B, RTEL1, ZFP64,
CDKL5, RPL18, TAS2R8, TBR1, CSNK1G1, TUBA8, TRPC5, KCNA6, CHRM2, ELOA2, NOL12, CFAP70, CT62, CMA1, CBL, NEUROD4, IFNA17, LOC1720, DBR1, ZNF362, IFNA1, BOK, ASMTL-AS1, KEAP1, PCDHB8,
LAP3, RPS6, ACAA2, PNMA3, BUD31, COX5B, BMP3, SLC30A5, IGHG1, ERP29, OR2W1, DCC, CYLC1, LOC57399, UROD, LOC220077, CHAT, PAPOLB, SPN, PPEF2, MADCAM1, CAPN10, REG1CP, KALRN, TLR8,
NOX3, CLSTN3, BPESC1, CABP5, STMN3, RPL10A, HDAC11, NEUROD6, IFNW1, STAMBPL1, TIGD6, IFNA8, DMC1, MTFR1, B3GALT5, PDGFB, OR10C1, CCDC86, FOXN3-AS2, PTGDR2, ADCK2, IMPG2, IGHA1, DOK1, TRAV8-3,
RPL8, FAM66D, PTH, ACRV1, POU4F3, GLP1R, L2HGDH, HRH4, ZNF80, EPS8L1, IFNA7, CYP2C9, CCDC144A, IFNA4, IGH, NPPA, SAA3P, PDE6H, IFNA21, RACK1, IL36A, KCNIP2, SDK2, CACNG5, LFNG
